# HPS1

Organism: Homo sapiens
Source: Harmonizome dataset CM4AI KOLF21J CRISPRi Gene Perturbation Atlas
Set type: gene perturbation
Association: gene-gene perturbation associations by differential expression of gene A following perturbation of gene B
Measurement: gene expression by RNA-seq

Hermansky-Pudlak syndrome 1. This gene encodes a protein that may play a role in organelle biogenesis associated with melanosomes, platelet dense granules, and lysosomes. The encoded protein is a component of three different protein complexes termed biogenesis of lysosome-related organelles complex (BLOC)-3, BLOC4, and BLOC5. Mutations in this gene are associated with Hermansky-Pudlak syndrome type 1. Multiple transcript variants encoding distinct isoforms have been identified for this gene; the full-length sequences of some of these have not been determined yet. [provided by RefSeq, Jul 2008] (NCBI Entrez Gene Database, 3257)

Increased expression (229):
SP140, TMPRSS11A, HLX, HTR6, DNAJC5G, SLC6A3, SCN2B, IL22RA1, PRICKLE4, TMEM176A, TXNDC8, GJA4, GPR6, DAO, EDAR, OR1F1, NKX2-4, ACOT1, IZUMO4, TBX20, P2RY6, P2RY2, HNF4A, ADRB2, CD160,
ASPG, PBOV1, KCNMB1, GPR21, ARSF, SLC39A5, SLC28A2, F2, MEIKIN, CX3CR1, SLC30A2, NFAM1, HGF, GRXCR2, PEAR1, OR10A3, SQSTM1, OR2J2, PAX3, PAX6, OLIG2, XCL2, COL15A1, ULBP3, FAM90A12,
CCDC198, VEGFD, LORICRIN, DEPP1, EIF2S3B, CAPN9, PNLIPRP1, VN1R1, SPEM1, FRG2C, CFAP119, CABCOCO1, DNAAF19, ERLN, GNG5B, H4C14, SMIM35, MUCL3, UBE2L5, DEFB131B, VXN, FLACC1, LMNTD1, IFIT1B, GTSF1,
ATP2B3, GSC, S100B, INSRR, LECT2, SLC45A2, IAPP, DNASE2B, CACNA1S, VCX3B, BLNK, ASB5, GC, TRPA1, KL, PRDM7, NDP, TUBA4B, ACE2, MMD2, FAM131C, MSX1, PXT1, MRLN, NOG,
RAD51AP2, THTPA, CRYBB3, MEFV, PSKH2, TEKT5, HELT, CYP26B1, ARHGAP20, SLA2, LRRC46, AMER2, CROCC2, C9orf57, CALML6, TOPAZ1, HSPB9, ZNF471, SMIM22, STAB1, TFAP2A, EMILIN1, PDZRN4, NKX6-2, LDLRAD2,
C1orf105, TSPAN19, PLA2G2A, ADCY4, LAMB3, WNT4, GOLGA8H, OR52N2, LY6G6D, EFCC1, TMPPE, SFRP4, CHRNA1, SVOP, CFI, SAMD5, SCNN1D, B4GALNT1, INCA1, DAW1, CTRB1, GSDMA, IL17B, NKAPL, ATOH1,
CYP4B1, TMEM156, GREM1, CBR3, ANXA8, SSX3, RBP3, SGK2, ASCL1, MMP13, PRDM13, ASCL3, GGN, PIK3R6, BHMT2, CHRNB3, TMEM86A, C21orf140, FGF16, WNT8B, RPRM, BCL2L12, OSBPL1A, ZNF32, RTP1,
NAGS, ABCC8, TMEM92, SMG9, PTMS, LIPT2, COX6A1, DARS2, GSPT1, AARS1, APP, PRR12, PLXNA1, LY6G5C, GMEB1, SLC12A7, MRPL1, MNS1, HCCS, STARD5, SLC39A8, PRR36, BLOC1S6, VDR, NDUFB5,
DCST1, C1QTNF12, CPS1, KCTD7, IPCEF1, TSPAN18, DESI1, CLNS1A, SETD4, CTNND2, NUCB2, PUM2, PHOSPHO2-KLHL23, VAMP4, CACNA2D1, POU6F2, ZBTB46, JPH2, ZNF236, ZNF337, NDC80, TMEM120A, DDR1, PAPOLA, DUSP18,
TGDS, RAB11FIP4, ZFTA, CITED4

Decreased expression (127):
- FOXB1 (forkhead box B1)
- POLR2J2 (RNA polymerase II subunit J2)
- INO80D (INO80 complex subunit D)
- BBS5 (Bardet-Biedl syndrome 5)
- CACNA2D4 (calcium voltage-gated channel auxiliary subunit alpha2delta 4)
- CD86 (CD86 molecule)
- PUM1 (pumilio RNA binding family member 1)
- TRAF3IP3 (TRAF3 interacting protein 3)
- HAPLN1 (hyaluronan and proteoglycan link protein 1)
- ARHGEF33 (Rho guanine nucleotide exchange factor 33)
- ERMN (ermin)
- PDCL2 (phosducin like 2)
- FNDC1 (fibronectin type III domain containing 1)
- FAM221B (family with sequence similarity 221 member B)
- OR2A25 (olfactory receptor family 2 subfamily A member 25)
- FAM240C (family with sequence similarity 240 member C)
- CA4 (carbonic anhydrase 4)
- FAM229A (family with sequence similarity 229 member A)
- TMEM82 (transmembrane protein 82)
- SLC5A11 (solute carrier family 5 member 11)
- TRIM73 (tripartite motif containing 73)
- EPHX4 (epoxide hydrolase 4)
- NCCRP1 (NCCRP1, F-box associated domain containing)
- SLC46A2 (solute carrier family 46 member 2)
- AKAP14 (A-kinase anchoring protein 14)
- HLF (HLF transcription factor, PAR bZIP family member)
- LEP (leptin)
- MCM10 (minichromosome maintenance 10 replication initiation factor)
- SAMD14 (sterile alpha motif domain containing 14)
- CXCR2 (C-X-C motif chemokine receptor 2)
- SIDT1 (SID1 transmembrane family member 1)
- MYH7B (myosin heavy chain 7B)
- GRIN3B (glutamate ionotropic receptor NMDA type subunit 3B)
- LYPD5 (LY6/PLAUR domain containing 5)
- AMN (amnion associated transmembrane protein)
- RAG1 (recombination activating 1)
- ITGB3 (integrin subunit beta 3)
- RASL11A (RAS like family 11 member A)
- CD200R1 (CD200 receptor 1)
- MROH7 (maestro heat like repeat family member 7)
- DOK3 (docking protein 3)
- RIBC1 (RIB43A domain with coiled-coils 1)
- PNPLA5 (patatin like domain 5, triacylglycerol lipase)
- ERICH6B (glutamate rich 6B)
- TEKTIP1 (tektin bundle interacting protein 1)
- MTARC1 (mitochondrial amidoxime reducing component 1)
- PLEKHN1 (pleckstrin homology domain containing N1)
- HUS1B (HUS1 checkpoint clamp component B)
- RIN3 (Ras and Rab interactor 3)
- KLHL13 (kelch like family member 13)
- GPATCH3 (G-patch domain containing 3)
- ZNF774 (zinc finger protein 774)
- SETD9 (SET domain containing 9)
- XPO1 (exportin 1)
- YBX1 (Y-box binding protein 1)
- RIC8B (RIC8 guanine nucleotide exchange factor B)
- PFDN6 (prefoldin subunit 6)
- TMEM59L (transmembrane protein 59 like)
- SLF2 (SMC5/6 complex localization factor 2)
- MAP2K5 (mitogen-activated protein kinase kinase 5)
- KREMEN2 (kringle containing transmembrane protein 2)
- DNAH3 (dynein axonemal heavy chain 3)
- FIBCD1 (fibrinogen C domain containing 1)
- IFNLR1 (interferon lambda receptor 1)
- SPDYE17 (speedy/RINGO cell cycle regulator family member E17)
- NICN1 (nicolin 1, tubulin polyglutamylase complex subunit)
- NUTM2G (NUT family member 2G)
- ZIC1 (Zic family zinc finger 1)
- UBN2 (ubinuclein 2)
- MVB12A (multivesicular body subunit 12A)
- IGHMBP2 (immunoglobulin mu DNA binding protein 2)
- SMIM10 (small integral membrane protein 10)
- C5orf47 (chromosome 5 open reading frame 47)
- NDUFAF7 (NADH:ubiquinone oxidoreductase complex assembly factor 7)
- ZNF623 (zinc finger protein 623)
- RPL36A (ribosomal protein L36a)
- CFLAR (CASP8 and FADD like apoptosis regulator)
- EBAG9 (estrogen receptor binding site associated antigen 9)
- ANXA9 (annexin A9)
- HEPHL1 (hephaestin like 1)
- PXDN (peroxidasin)
- PI4K2A (phosphatidylinositol 4-kinase type 2 alpha)
- UVSSA (UV stimulated scaffold protein A)
- PARL (presenilin associated rhomboid like)
- ACTR6 (actin related protein 6)
- SPATA17 (spermatogenesis associated 17)
- SRPK2 (SRSF protein kinase 2)
- LRRIQ1 (leucine rich repeats and IQ motif containing 1)
- MAGT1 (magnesium transporter 1)
- NFKBIL1 (NFKB inhibitor like 1)
- SDC3 (syndecan 3)
- CLPB (ClpB family mitochondrial disaggregase)
- NEXN (nexilin F-actin binding protein)
- EEF1AKMT3 (EEF1A lysine methyltransferase 3)
- TMEM259 (transmembrane protein 259)
- ATP5F1E (ATP synthase F1 subunit epsilon)
- C22orf23 (chromosome 22 open reading frame 23)
- FDXACB1 (ferredoxin-fold anticodon binding domain containing 1)
- RNFT1 (ring finger protein, transmembrane 1)
- DNAH6 (dynein axonemal heavy chain 6)
- HNRNPM (heterogeneous nuclear ribonucleoprotein M)
- SARDH (sarcosine dehydrogenase)
- FAF2 (Fas associated factor family member 2)
- SDC2 (syndecan 2)
- SURF6 (surfeit 6)
- GTPBP10 (GTP binding protein 10)
- WWTR1 (WW domain containing transcription regulator 1)
- ANKMY2 (ankyrin repeat and MYND domain containing 2)
- TEX9 (testis expressed 9)
- COL2A1 (collagen type II alpha 1 chain)
- PLPPR2 (phospholipid phosphatase related 2)
- CLTC (clathrin heavy chain)
- KDM1A (lysine demethylase 1A)
- POPDC1 (popeye domain cAMP effector 1)
- LRRTM1 (leucine rich repeat transmembrane neuronal 1)
- ACTB (actin beta)
- ZNF141 (zinc finger protein 141)
- ATP23 (ATP23 metallopeptidase and ATP synthase assembly factor homolog)
- CADPS (calcium dependent secretion activator)
- ZNF407 (zinc finger protein 407)
- TM2D1 (TM2 domain containing 1)
- SPDYE5 (speedy/RINGO cell cycle regulator family member E5)
- GABBR2 (gamma-aminobutyric acid type B receptor subunit 2)
- SLC39A14 (solute carrier family 39 member 14)
- BYSL (bystin like)
- GOLGA2 (golgin A2)
- TMEM120B (transmembrane protein 120B)
